Organism: Homo sapiens
Source: Harmonizome dataset Carcinogenome Chemical Perturbation Carcinogenicity Signatures
Set type: small molecule perturbation
Association: gene-small molecule perturbation associations by differential expression of gene following small molecule perturbation
Measurement: gene expression by L1000 assay

Increased expression (1000):
TRAPPC6A MSRA FCHO1 LCN2 UBQLN2 DFFA DFFB TIMP2 GHR LOXL1 PTGS2 BUB1B TERT IFNAR1 BTK CAPN1 KIFBP CPSF4 PPP1R13B GSTZ1 IL1B NFKBIE CORO1A CBR3 CCNA1
GFOD1 STIMATE MLLT11 ITFG1 MAMLD1 HERC6 TENT4A KIF26B TGFB3 MOK TRIM13 EML3 ST3GAL5 TCEA2 FUT1 H2BC21 ATP11B NOTCH1 BZW2 CIAO3 CEBPD WASHC5 FBXL12 PEX11A DNM1
CLDN14 PRKX SOCS2 APOL5 CCL2 TSC22D3 TAS2R3 FAIM ZBTB3 JCAD MOCS1 SLC35A1 COG2 PTPN6 SQOR COLEC10 GPC1 MUC1 NR1H2 AGL STON1 CHRM5 PTK2B MAP7 KCNA1
FN3K EDN1 OR10J1 GPR63 TEF TAB1 ACVRL1 AIPL1 ETV3 HCN4 FRMPD4 EMC10 CBR1 PTPRK KLK15 TACR3 SEC14L4 LGALS13 CSNK1E PRSS16 FEZF2 PCDHB1 CAB39L WRNIP1 CRYGA
GABRA4 SCN8A BACE2 NOL3 DYRK3 FSCN2 GRIN2B ARID5B NPY4R2 PLA2G2F CNGA1 SH3BP5 TREH C2CD2 PRKCE NIT1 CABP2 HLX DRP2 GPR176 ARL4C SATB1 EMSY TRIM46 TAS2R13
PRRG3 GRIK4 VAV3 CEBPZ LINC02854 ZBTB48 OXCT1 NOTCH4 GNAT2 LOC124900193 PDE6A SIX6 CTSD GPR50 ANGPTL2 FSHR EMX1 NTNG2 KIAA1614 PNMA3 H4C7 CDKL3 ADGRG1 INPP4B ZNF589
PTGIR AANAT GRIN2A GADD45A TRIM3 MAPK11 CLEC5A PSME3IP1 PCDHGA9 KCNH1 GNAT1 ELMO3 OR5I1 LRRK1 TRHR ADCYAP1 GNG13 THSD4 CELSR1 KRTAP2-3 COL19A1 PDE11A KRT32 TMEM109 PFKFB1
AMELY ADAM11 DCAF4 LY6G5C ZNF215 OPRD1 POU3F4 RTL8A OMP LMAN1L POU6F2 PRAMEF13 MCHR1 PDE7B WNT3 RGS19 ANO2 ADCYAP1R1 GABRQ TRHDE NHLH1 EPS8L1 FAM204A ST8SIA3 HAO1
FGF18 CAPN9 CHRM2 RAB40A RAC2 PRH1-TAS2R14 B3GALT4 HS3ST3A1 DOT1L CDX4 KIAA0319 OR10H3 RPUSD2 ALX4 AP3B2 SPINT1 RAI14 NMBR CACNA1C SLC5A2 RCVRN SCRN3 LSR SLC22A13 JPH2
GHRH HCRTR1 FAM90A1 RRS1 GABRB2 TDRKH KCNB2 GUCY2F INSRR ZNF613 NXPH3 PRKAG2 HOXB8 TBXA2R SLC10A1 PTPN7 EXPH5 GPR173 IFT54 CHRND UCP1 PITX3 KCNK5 OR2J3 STARD5
FOXE3 ROBO3 PCDHGA11 FZD1 IMPG2 BARX1 CCDC177 PROP1 CXCR4 COL4A1 ZNF221 NEUROD1 GTF2IRD2B ARPIN-AP3S2 KCNC4 MAGEC3 SCN3A TNFRSF11A RAPGEF1 RPL39L ZNF154 OR1G1 YPEL5 GPR132 KCNB1
ARMCX5-GPRASP2 P2RY4 PPM1E B3GALT5 VPS50 E2F2 STYK1 SPON1 PURG SYP SEMA6B NTF3 MAGIX AVPR2 HSFX2 SOX14 SLC4A3 SNN RBM15B PTPN1 CDK3 BCO1 SEMA7A GALNT8 CD200R1
DUSP4 PITPNM3 SIRT4 WNT7B GLI2 GPATCH2L POLM NECAB2 VENTX ZFP36 MSI1 ZBTB7C CACNA1E PIK3R5 ECM2 HEBP1 KERA PRDM14 VGLL1 TRPA1 CRLF2 ANKRD37 OVOL3 PPARD FAM246A
OR3A1 MYO16 NR1I3 ARMCX4 ZNF225 GJA3 PRDM9 NOVA2 FOXH1 STX4 APOBR SLC34A1 BSN EPN3 C5AR2 HS3ST3B1 ZFR2 GPLD1 RAB21 DIPK2B MEF2C STK10 ZIC3 CCDC92 RGCC
DNMT3L PLD2 SNX7 MRLN RBPJL PDE12 CKMT1A PTMS MC3R KRTAP5-3 ZNF507 SLC2A4 PDE5A CASP2 SMNDC1 CSDC2 IFNW1 NEUROG2 SPINT4 LRIT1 BCL11A HTR3B TAS2R16 TRPM2 SLC9A2
ONECUT1 GRM7 PKD2L2 PCDHA6 SLC66A3 NGRN GBA3 CRYBA4 TBC1D17 CDH22 G6PC2 MYCL PAPOLG CRX KCNC1 KIR3DL1 MSTN CRHR2 NPFF MC5R P2RX6 KCNJ14 DRD5 TCP10L TRPC7
KMT2D CHAC1 KLHL1 NR5A2 ITGA1 NDUFAF5 CDKL1 SOX21 PLEKHG5 KCNE1 P4HTM KCNMB1 TMEM143 TRIM49B RGL4 ADAM18 LRRC3 CRYBA2 NPVF BRSK2 DBF4B EFNA2 CAMK2A TAF5L ASCL3
NEUROG1 RIC3 GJA5 PPARG IGFBP5 TAF1C ZNF557 PTPN9 CBFA2T3 MTMR10 OR1E1 DNAJC28 FFAR3 NOX3 OPN1MW3 FAM20B TRPC6 EPN2 CNTNAP3B NR2E3 ZNF839 OPN1SW RDH16 DSE CCL7
FAABTP TAS2R4 LOC102725023 SPI1 DAO CPLX3 LIN7B RAMP2 PRTN3 HRK JHY A4GNT CDHR5 SLC9A3 N4BP3 DMTF1 FBXW10B PIK3CA LHCGR SCN2A OTUD7B TUT7 TREML2 KCNIP2 AURKB
ALX3 GAN BTBD8 CYP4A11 UST SPIN2A NEU3 VSX1 HSD17B6 ADRA1A PIAS1 SCN3B NIPSNAP3B TOR1A MS4A2 TIGD6 ZNF235 ALAS1 USP27X MMP24 DGKA SPATA7 RXFP3 INSM1 NPHP1
PCDHA2 NEUROG3 PMAIP1 ARHGEF9 TAS2R7 TBX5 CCT8L2 SLC27A6 IGFBP3 SLC1A3 RPS6KA6 ZNF623 AP4M1 PACC1 SPEG ITIH1 LGALS9C ABCG4 SSTR1 RAB25 CELSR2 RHBDL1 MECP2 SH2D3C NPBWR2
SLC24A4 GPR85 LBX1 GHSR PDE6H HTR1B SHH KCND1 CNOT3 IL25 BTNL2 IL36R MUC3B SIGLEC9 OR1A2 NMUR1 SYNPO GFM1 RYR2 SCRT1 XCR1 ADAMTS12 CDH20 SPATA17 TBC1D30
LZTR1 SOX2 CACNA1F RFPL1 ULBP1 SLC16A2 DGKI DKK3 ANGPTL3 OR1D4 CACNG2 POU2F3 PDPN CHRNA10 MED9 RNF2 IQSEC3 SNED1 TAS2R8 CDON IKBKB CAMTA2 CALCR THRB KCNJ6
NYX KLHDC8A DOC2A SLC22A11 SSTR2 LINC02210-CRHR1 GABRR1 ASIC3 COL8A2 TYW2 HROB MASP1 DNAJB5 EPHB1 GJA9 DRD3 OR11A1 RASAL1 LRCH1 CABP1 RFX1 PTPN21 USP7 HOXA2 IL1R1
NEU2 KCNA10 OR3A3 RFPL3 ERN1 GNGT1 H2BC6 ATP8B3 PRKG1 GNB3 HPSE CRMP1 ITGA8 RIMS1 CD9 GRM5 ANKH KHDRBS2 ZNF549 GRM1 GCGR IFT22 NR5A1 MTMR7 ABCC9
CUL3 PPP1R37 ADGRB2 NHERF2 GFRA4 IL12B ATP6V1B1 COQ8B ADAMTS20 FUT9 PLCB3 ZIC4 PRDM12 DOP1B BNC1 TAF6L SLC30A4 AGAP2 H2BC17 E4F1 GTPBP2 ST7L GABRA3 HTR1E BRS3
TNFSF8 PKLR OMD TRAPPC14 SPMAP2 KRT12 DCAKD FOXD3 PLP2 LMX1B LDOC1 METTL2A CEP41 TUBA8 GBX2 CAMK1D CDH9 MARCHF2 ZNF157 SDK2 IFNA5 CA7 TOPBP1 PARD6A GRIN2D
KCNA5 MID2 OCM2 GPR21 GPR37L1 GIPR EYA3 TULP1 ADAM20 RAI2 IQSEC2 ARRB2 RDH5 CADM3 CRYBA1 USP29 OR2F2 TFAP2A GRM2 WNT6 INA XRCC3 NHLRC1 ABCA1 RSPH6A
ZKSCAN3 CA4 RGS17 INHBC RFTN1 DGKB ADRB1 SRGAP2 RASGRF1 BFSP1 NHERF4 LOC107985101 LHX3 CSF1 AKR1C4 GRIK3 ZNF280B PAX4 SRI ATRNL1 OR2B2 TBR1 NEUROD2 PAX1 MRPS18C
LGALS12 HESX1 GREM1 CHRNA4 EPHB2 SPAM1 PPIL6 ACTR8 CINP RNASEL CCDC9 SNPH SLC8A2 GEMIN8 UNC13A GLT8D2 THNSL1 FOXP3 SORCS3 BMP10 ZNF701 GDAP2 SERPINB2 MYO3A PEX5L
SSTR4 SPICE1 UPK2 HTR5A PARP11 CYP39A1 MAU2 KIF25 FGF8 GPR4 MKNK1 BICRA PSG2 EPB41L4A CETN1 NTRK1 SARM1 CALM3 POM121L2 ASXL3 KIAA0408 RLN2 PPP6R2 NTN3 HOXA6
PSORS1C1 KCNC3 GJD3 MTNR1A CABP5 ADCY2 MAP7D3 TNMD MTSS2 FOXB1 FRMD1 CYB561 NECTIN1 C2CD2L RFPL2 GRID2 LRRN2 CAPN5 SLC6A12 VIPR2 BLNK GABBR2 CENPQ GCM2 HOXD12
SCN10A BDKRB1 GPR45 GPRIN1 ZG16 CYP3A43 KLF9 ZNF639 TSPAN12 STC1 DHRS12 ALPG DUSP21 GUCY2D FGF12 HMHB1 CEP72 ZDHHC13 SRD5A2 ADAMTS6 AKT3 GOLGA6B BCL2L10 OSBPL7 SLITRK2
PBOV1 PGAP4 CHRNB4 WNT4 CNKSR2 SCAI YIPF4 GPR15 JPH3 GCNT4 MYL9 TNP2 VRTN ZNF318 GTPBP10 TSPO2 TP73 BLK VN1R1 TEC TLX2 HTR1D NOPCHAP1 KCNJ5 ZNF350
ZKSCAN4 GPRC5D CCNK TFDP3 NEUROD4 QPCTL ADRA2B REM1 GFOD2 ADAMTS7 THPO RNF17 CNTN5 ZNF142 RUNX2 RAD21L1 SAMD4B ELAC1 KLHL9 HS6ST1 CACNB3 MLLT1 NCR1 PRAMEF12 IMPG1
ZNF132 BET1L IFT70A LOC107987479 SAYSD1 GPR68 H1-3 PACS1 PRDM10 TRPC5 PHKA1 PNRC1 RRH FAAP20 CNTN2 PLSCR1 KCNH6 ST18 OR12D3 PACSIN1 RTN2 TBX6 INHBA CCDC82 DRD1
OR2J2 CFAP68 TLL2 ENDOU SACK1E ADGRB1 B4GALNT1 RDH8 GNRH1 SHB SCN4A NTN1 KIF24 LYN E2F8 ADH1A EPHA3 PLA2G4A ACOXL NIPAL3 ZNF343 ZBTB44 ACTL6B IFNA8 PLA2R1
WDR55 BAMBI DMPK PYHIN1 ADAM30 SLC6A7 KLF13 GRIA4 XDH FABP6 PMCH WNT2B PREX2 ZZEF1 HTR6 EXO5 CNPY3-GNMT MMP27 POU4F3 CAPN11 BMP15 VIPR1 UGT1A8 NRDE2 AMELX
MGAM2 CHST4 TIPARP KLF8 ABCC8 CYP2C19 MPIG6B PCDHB8 SLC14A1 PTGER2 ADRA1B GHRHR DPYSL3 POU1F1 OR7E24 SPACA1 CYSLTR2 TEX13A ZNF688 OR51E2 NHLH2 DNMT3A TP53AIP1 AVPR1A ACVR2B
PAX3 CYP7B1 VAMP1 TMEM242 USH2A KHDC1L TMLHE STAU2 ARHGEF4 ADCY10 MMP2 LMOD1 APBA2 FSTL4 NTSR2 ATXN3L SOX3 PHF13 PPP4R4 SWAP70 NKX2-5 ZNF407 SYN2 ZNF778 KRT35

Decreased expression (1000):
PSMG1, FHL2, LRPAP1, PEG10, RPIA, B4GAT1, TWF2, SLC7A5, GALE, CNDP2, SLC35B1, ETFB, PCBD1, ENOPH1, CRYZ, PYCR1, TOMM34, GDF15, NFKBIA, PCCB, MYC, FASTKD5, IARS2, STUB1, PLOD3,
SACM1L, SNX6, STK25, CASC3, MRPL12, SKIC2, CDK4, VAT1, TCERG1, GAA, CLTC, PGM1, SDHB, HMGA2, TERF2IP, ARFIP2, MRPS16, ASCC3, TXLNA, CD320, PLEKHJ1, LBR, C2CD5, STMN1, HSD17B11,
JPT1, UBE3C, POLR2I, ACOT9, KDM3A, ABCF3, SEC61A1, PROS1, BCL7B, EBNA1BP2, AKR7A2, PARP1, GLOD4, CTSL, PIK3R4, RNASE7, MLEC, FOSL1, ZDHHC6, ADO, RPP38, ANXA7, HSD17B10, CDC20, PAFAH1B3,
STAMBP, LYPLA1, BDH1, ATP6V0B, BLMH, ANO10, ZNF274, EIF4EBP1, BUD23, CCNA2, ST6GALNAC2, PSME1, GTPBP8, SH3D19, RPN1, UQCR10, MRPS7, PLK1, MTHFD2, PGAM4, POLR1A, SLC5A6, TSPAN3, ATP1B1, INTS3,
CARMIL1, TSPAN4, RPS26, HDAC2, MAGED1, NNT, IER3, CEBPA, CHMP4B, THAP11, NIPSNAP1, MYDGF, TCEAL4, PRCP, PEBP1, PGRMC1, CASP7, CCT7, TM9SF2, RFC2, AFG3L2, ZBTB35, DDB2, ABCB6, CDK1,
TIMM13, PCNA, ELAVL1, EIF3B, RBKS, TGFBR2, IGF2BP2, EAPP, TOP2A, ECHS1, TIMM9, HSPA1A, BLCAP, BST2, RUVBL1, GPX4, BNIP3, PPP1CA, DCTD, GLRX, SRP54, FKBP3, CHPT1, TXNRD1, EML4,
NOLC1, APOH, SNX17, TMCO1, UGDH, GNPDA1, CETN3, RNMT, UBE2C, LYRM1, GTF2A2, DRAP1, COASY, RPS29, EPRS1, SNAPC1, GCSH, GPS1, PSME2, RNPS1, SRSF9, AGMAT, RPLP0, ALDH18A1, RPS19,
HSPD1, EDF1, CAPNS1, TUFM, ATP5IF1, DAG1, XPO6, PTPN12, ANAPC5, MRPL19, POLR2F, CDK7, ARL6IP1, ARMCX6, CBX3, SSR2, RPS2, COMMD1, SCAND1, GNAS, TBCB, SEC23A, MAD2L1, RPL23A, RPS15,
RPN2, COPZ1, NEDD8, CNPY2, DECR1, UROS, XPO1, PLIN3, HAT1, PHGDH, KDELR2, CDK6, EZH2, PXMP2, NUDC, YRDC, HMGCS1, PRDX4, ANKRD10, MAP3K4, URM1, DCPS, ARL6IP4, JMJD6, OAZ1,
RPS23, COPB1, PPP2R3C, PHB1, COL9A3, UBB, HSD17B12, SSR1, PRKCZ, IFT52, CIRBP, MNAT1, RPL39, RPS4Y1, FABP5, DCK, LDHD, LOC112694756, RPLP1, RPL41, HSPA4L, ZBTB11, PKIG, ANXA5, SUPT16H,
PRPS2, PSMD10, FBXO7, RPS18, COX6B1, EEF1A1, PRDX1, SYNGR2, RRAGA, SACS, RPS12, RBBP4, RXYLT1, BECN1, STAT1, CCT3, LSM4, FTL, P4HB, EIF4H, IBTK, MZT2B, HMGN1, PLOD1, TRAPPC3,
XPNPEP1, UBA6, RPS6, PPIA, CMC2, RPS17, RCC1L, SLC3A2, XPOT, DNAJC10, ERH, RPS27, TIMM23, TRIM28, RPL36AL, ABCE1, SNRPD3, ATP1A4, HSPB1, RPL7A, ATP6V0C, NDC1, RPL7, CCDC86, HNRNPH2,
NRBF2, LSM6, RPL32, CD164, WDR45B, NIP7, PMPCA, RPS3A, NAP1L4, ID2, RSRC1, OLA1, PCM1, PRPSAP1, IGF2R, PRKAA1, PUF60, C1GALT1, MTX1, IQGAP2, LGMN, KANSL1, MELK, PCBP4, MAPK1IP1L,
SCML1, PPM1H, CHEK2, TMED2, TNFRSF10B, RPL37, RPS10, DUS1L, EIF3I, DYNLRB1, CDC25B, STT3A, TMEM147, CCL20, RPS13, CCT6A, SELENOF, FOXK2, TSPAN6, FDFT1, RETSAT, QDPR, ACTG1, WDR1, CNOT7,
EIF6, TFB1M, HOMER1, RPS4X, MRPL23, RPS8, WDR12, CDKN3, IFT25, SLC2A6, NPR2, DAZAP1, UQCRQ, TRPC4AP, SEH1L, CLTA, ARPC1A, UBA2, GMDS, RPL6, NDUFA1, HMGN3, RALB, SSUH2, TMEM135,
CDC123, RPL35, CD151, DKK1, TMX1, COX8A, MAGED2, ZNF443, CCNB2, SMN2, CNIH1, TARBP1, LAMC1, PTGES3, IL32, HACD3, NDUFC1, RPL9, B2M, RPS15A, SAA4, DSG2, MZT2A, BIRC5, RFK,
SOBP, LSM7, RPL30, NPC2, ATP5MJ, CCP110, ASPSCR1, VAPA, DNAJB1, PRNP, ANP32E, NDUFS5, MRPL42, MBIP, LASP1, NISCH, UQCR11, ATP5F1A, SLC25A36, SLIRP, RPL19, HSPE1, RPL36, TMEM134, UAP1,
UGT2B28, RPS25, SLC2A8, LOC128031832, TUBG1, WDR18, KLHL21, CIB1, PSMB3, MYCBP, CAPN7, AHSG, HNRNPA2B1, USP1, SEC24C, CKS2, SF3B5, MEAF6, ARPP19, RPL14, APOO, FIS1, DENR, HDAC1, PSMB1,
ITIH2, TESC, IDE, COLGALT1, DYNLL1, MRPL3, CHCHD3, VTA1, SPHK1, MICU2, NDUFB1, CCT4, XRCC6, FER, ASF1B, H3-3B, SQSTM1, APOA1, RPL11, MRFAP1L1, SAC3D1, TRMT112, PPIP5K2, SPTAN1, ERP29,
ARPC1B, MARCKSL1, IPO4, ABCB1, TSNAX, COA3, TP53, SRPRB, TRAPPC4, SOAT1, TXN2, ANAPC1, ETV4, FAM216A, SNRPF, RPS27A, ATP5PD, LRIG1, CRTAP, YARS1, IGFBP1, ALDH9A1, NELFB, PIEZO2, MYL12B,
SLC25A13, ATP5F1E, RPL13A, PITPNM1, GRPEL1, ATP6V1G1, MGST2, SNRNP25, SMYD5, BAZ1A, TEX264, MORF4L2, YTHDF2, TACC3, KARS1, ZNF556, TMEM106C, TASP1, PSMD8, SLC35D2, CNOT9, ARL6IP5, KRR1, CKAP5, EIF4B,
DTYMK, COPG1, H2AZ1, RALY, RTCB, HAX1, DCXR, SLC19A2, TRAPPC2L, DIABLO, GLT8D1, OXSM, SERBP1, CAPZB, OAT, GPC3, EXOSC8, MAP4K4, CBFB, TK1, KDSR, UTP20, ANP32B, USP22, CEP43,
MED24, STOML2, ARF1, POLR2G, EPB41L2, RPL18, DDB1, PPP4R1, SAMM50, CPVL, RPS9, PRPF39, OTUD3, TRAM1, MTG1, RPS27L, EXOSC9, JADE1, CCNB1, IDI1, BUD31, NARS1, AGTPBP1, PMF1-BGLAP, NCOA4,
ATP5MF, DMAC2L, SDC4, LRRC20, ABT1, NUTF2, G3BP2, TUBA1C, LRBA, CORO1C, PCMT1, CEMIP2, ADSL, PHYH, MRPS35, SARAF, TPT1, ATMIN, ITCH, RPL4, NDUFA10, EMID1, ABCC2, RPL27A, PA2G4,
SEC61B, LOC128125822, MRGBP, APOA2, PCYT2, CD58, COX7A2, RPL12, TMEM258, UBE2M, DDAH1, ARF4, RPS6KA1, COX6A1, SRMS, MSL2, ATP5MC3, COX17, RMDN1, METTL9, SEPTIN9, ZFYVE16, DDOST, RPL21, KDM1A,
ETNK1, CHSY1, FSTL3, SREK1, CHEK1, MRPS15, FIBP, EIF4E, CRY1, PABPC1, ZNF593, IPO5, NME1, CENPN, CSE1L, BSCL2, LAGE3, RELB, GAPDH, PON2, LGALS3BP, ZNF518A, ALG6, SNX5, VKORC1,
AXIN1, GPX7, RSAD1, ATP5MC1, PFDN2, RPS6KA3, RPS16, SPTBN1, HMGXB4, TTC27, SLC25A6, PTGDS, POLA1, SLC41A3, PSMD3, BOLA2B, ENDOG, SNRPC, RNF220, UQCRC1, YIF1A, MTCH2, ASB9, AKT1, SPATA6,
RPS24, UBC, ARHGAP19, ARMCX3, BCLAF1, EIF1AY, LRRC59, CDKN1B, PTP4A2, SLC16A3, LAMP2, INTS13, TMED9, DNAJC9, NANS, DLAT, SPTLC1, NME4, PYGL, GNAI2, RNF4, EHBP1, MSMO1, B3GAT3, POTEF,
PPID, TRIP12, AP1AR, ZSCAN5A, PDIA5, DDX3Y, SCML2, GUK1, PRPF19, RPL3, TPX2, LAPTM4B, FN3KRP, RPAP3, ZW10, TUBA1B, ATAD2, RHOB, WDR82, CSTF3, MED28, PSMB4, SLC17A9, SMARCA5, APOE,
BSG, PRPF4, RPS11, ITPA, MPZL1, PDCD5, OSBPL9, GTF2H2C, CTR9, HIGD1A, GMPPA, C5, ARHGEF3, P3H4, HOOK2, NUP93, POLR3K, RHOF, CHMP1A, HNRNPF, ICAM3, PHC2, CXCL8, ATOX1, NOC2L,
PIP4K2B, EVL, TLE1, IGF2, SULT1A2, ANKRD17, RELN, COPS4, ASNS, SNU13, S100PBP, MID1IP1, DECR2, UBA1, PPP1CC, BANF1, RUVBL2, RAB7A, LPIN2, BZW1, BTBD3, ORM2, TXNDC5, FUCA1, TIMM17B,
TOMM70, SGCB, CENPX, TNFRSF12A, MAP2K3, SCARB1, CCDC6, LAMTOR3, ISCU, HNRNPR, TMEM208, HNRNPDL, PIP4K2A, MEMO1, TMSB10, MVP, VDAC2, ATP5ME, COCH, GTPBP6, TARS1, TUBA3E, ATIC, GOLPH3, TMA7,
ASAP1, GALNT1, BABAM2, MBNL3, MUL1, TNFAIP3, CDKN2D, HPD, COX7C, NDUFA13, SOX9, IMPDH2, CALR, GAMT, PACSIN2, PPM1G, GUF1, MICALL1, NUP54, SHOC2, CKLF-CMTM1, GOLT1A, RPL27, TMBIM6, POLG2,
NELFCD, PRMT3, SIRAL2, POLR2B, GMFB, CASP3, TMEM87A, CTSH, UBP1, SNF8, MAPK6, SEC31A, MARCHF7, SDHC, RPL34, RTRAF, GPX2, AKR1B10, DNM1L, SF3A1, POLR2H, PRKDC, P4HA2, DHX29, PDIA4,
ENTPD6, PRR7, GRSF1, NHP2, CANX, BLVRA, BUB3, RETREG3, NDUFAF3, EMC6, DZIP1, TGFBR3, UTP18, ZNHIT1, WDR83OS, RFX7, TECR, DAD1, RDH11, NPLOC4, NME3, DDX5, NFS1, PSMB5, SUB1,
SMARCA4, WDR43, KRT10, CYTH1, TBCA, RAI1, RNF187, NDUFV1, SERPINA7, HMG20B, GLB1, CTNNAL1, BPNT1, VGLL4, APOB, SSRP1, ASAH1, DNAJB2, PAICS, LAPTM4A, USP6NL, PIGG, PDF, UGCG, RPL17-C18orf32,
SNRPG, MXRA7, POLR2D, GPX3, EEIG1, TTC28, IL6ST, TSPYL1, TRIOBP, ITGB3BP, RAN, AGBL5, GFPT1, ANXA3, ARF5, GET1, STX10, PIP5K1B, ACSF2, SLC39A6, TIMM8B, TOP1, CAPRIN1, SLF2, CDCA3,
HMOX1, GTF2H5, HNRNPD, NDUFS1, KIAA0232, GALNT2, LARS2, GOT2, CH25H, GSK3B, CHCHD2, RFWD3, ODAM, AZIN2, GABPB1, AASDHPPT, MRPL40, WDR13, MSX1, INTS12, DHCR24, UFM1, PSPH, MRPL17, ISCA1,
NXT2, NDUFA3, RPL38, CDK2AP2, HACD2, PLK2, AAR2, HSF2, MDH1, MRPS33, ATF4, TENT5C, CDCA4, RAB22A, AKIRIN1, ETV5, ELF2, ADAMTS1, POP5, S100A9, DLGAP3, ZFR, RPP30, GCFC2, POMK,
RPL26L1, DHRS11, CHERP, RNF114, EPHA2, ARFGAP3, FAAP100, TSPAN14, PTER, POLDIP2, USF2, RBM6, ESF1, NPM1, ECI1, SUCO, FUS, CTSB, CPNE1, TMED10, SKIC8, SEC61G, CSNK1G2, MEX3C, CTSA

Set: CRCGN009_HEPG2_24H:F19
kepone 39.4 um perturbation at 24 h in HEPG2 (Carcinogenome)
